CPC001 VCAP 6H-digoxin-10.0
Homo sapiens, Enrichr library LINCS L1000 Chem Pert

Set type: genes differentially expressed after treatment with a drug or compound
Resource: https://clue.io/

Up-regulated or higher (26):
TP53BP1, PTPRC, CEND1, NAXD, EP400, ARID5B, BAG4, DHRS12, NTRK2, ZC3H7B, KCNK1, POLE2, GPR135, XBP1, NOTCH1, GOLGA1, ANGPTL2, CALU, CLCN7, RASGRF1, CRISP1, CHML, CLOCK, CCNC, NPY,
ADAMTS7

Down-regulated or lower (39):
- AURKA (aurora kinase A)
- KXD1 (KxDL motif containing 1)
- ZNF232 (zinc finger protein 232)
- PSMG1 (proteasome assembly chaperone 1)
- C3 (complement C3)
- REEP4 (receptor accessory protein 4)
- EPOR (erythropoietin receptor)
- ALG12 (ALG12 alpha-1,6-mannosyltransferase)
- RFC2 (replication factor C subunit 2)
- CEP85 (centrosomal protein 85)
- ZNF586 (zinc finger protein 586)
- DDX47 (DEAD-box helicase 47)
- APBA1 (amyloid beta precursor protein binding family A member 1)
- DTX2 (deltex E3 ubiquitin ligase 2)
- KHDRBS3 (KH RNA binding domain containing, signal transduction associated 3)
- ENDOU (endonuclease, poly(U) specific)
- NPEPL1 (aminopeptidase like 1)
- CHM (CHM Rab escort protein)
- LYRM1 (LYR motif containing 1)
- IL1B (interleukin 1 beta)
- IGFALS (insulin like growth factor binding protein acid labile subunit)
- CYP2W1 (cytochrome P450 family 2 subfamily W member 1)
- CD24 (CD24 molecule)
- SMNDC1 (survival motor neuron domain containing 1)
- NPAS2 (neuronal PAS domain protein 2)
- C1orf35 (chromosome 1 open reading frame 35)
- RREB1 (ras responsive element binding protein 1)
- BRD3OS (BRD3 opposite strand)
- MFNG (MFNG O-fucosylpeptide 3-beta-N-acetylglucosaminyltransferase)
- CAPG (capping actin protein, gelsolin like)
- ALPG (alkaline phosphatase, germ cell)
- RABEPK (Rab9 effector protein with kelch motifs)
- ANK2 (ankyrin 2)
- DMWD (DM1 locus, WD repeat containing)
- PKLR (pyruvate kinase L/R)
- FAM135A (family with sequence similarity 135 member A)
- VIPAS39 (VPS33B interacting protein, apical-basolateral polarity regulator, spe-39 homolog)
- NRG1 (neuregulin 1)
- PLXNA1 (plexin A1)
